BRD-K44641066
Homo sapiens, Harmonizome dataset LINCS L1000 CMAP Chemical Perturbation Consensus Signatures

Set type: small molecule perturbation
Association: gene-small molecule associations by differential expression of gene following small molecule perturbation
Measurement: gene expression by L1000 assay

Increased expression (68):
ENOSF1, PLCB3, TLR5, C1orf56, LMO3, DCAF4, PSMB7, PHB1, HS3ST3A1, CFD, MASP1, MAPRE1, DLX4, WFDC1, RNF114, ATG16L1, CYP2B6, POPDC2, OPHN1, PSMD4, PLS1, FAM184A, CHMP4A, TBXT, DEFA6,
HSD17B10, BRD3, NEURL1, PSORS1C2, SHB, AMHR2, KIF20B, CLEC7A, ITGAM, DEDD, GSTCD, EDAR, MEFV, ZSWIM1, SLC39A2, RAB5A, TNIK, PSME3IP1, STC1, NME8, SSTR2, DENND1C, NDUFA8, NFATC3, TOM1L1,
CAV2, KHSRP, SYCP2, CD33, SURF1, OTULINL, C10orf95, ERAP1, ABHD6, COCH, CCSER2, EPB41L5, RHO, PGLYRP4, TENT5A, TCTN2, IREB2, CLINT1

Decreased expression (46):
- MAP4K4 (mitogen-activated protein kinase kinase kinase kinase 4)
- ELOVL6 (ELOVL fatty acid elongase 6)
- CDC20 (cell division cycle 20)
- EIF5B (eukaryotic translation initiation factor 5B)
- SLC1A4 (solute carrier family 1 member 4)
- HPD (4-hydroxyphenylpyruvate dioxygenase)
- ALB (albumin)
- MMP10 (matrix metallopeptidase 10)
- MOGS (mannosyl-oligosaccharide glucosidase)
- CNDP2 (carnosine dipeptidase 2)
- ELOVL1 (ELOVL fatty acid elongase 1)
- MAST2 (microtubule associated serine/threonine kinase 2)
- ZFYVE9 (zinc finger FYVE-type containing 9)
- GALNT8 (polypeptide N-acetylgalactosaminyltransferase 8)
- RHOBTB1 (Rho related BTB domain containing 1)
- GTF2H4 (general transcription factor IIH subunit 4)
- PFKL (phosphofructokinase, liver type)
- PCSK5 (proprotein convertase subtilisin/kexin type 5)
- TOP3B (DNA topoisomerase III beta)
- MARK3 (microtubule affinity regulating kinase 3)
- APOH (apolipoprotein H)
- IRGQ (immunity related GTPase Q)
- MCOLN1 (mucolipin TRP cation channel 1)
- PXMP2 (peroxisomal membrane protein 2)
- TNN (tenascin N)
- GGA3 (golgi associated, gamma adaptin ear containing, ARF binding protein 3)
- GSTT1 (glutathione S-transferase theta 1)
- ESR1 (estrogen receptor 1)
- AMFR (autocrine motility factor receptor)
- PSME4 (proteasome activator subunit 4)
- TIE1 (tyrosine kinase with immunoglobulin like and EGF like domains 1)
- MMP11 (matrix metallopeptidase 11)
- RNF167 (ring finger protein 167)
- ZNF550 (zinc finger protein 550)
- TTC4 (tetratricopeptide repeat domain 4)
- ADCY3 (adenylate cyclase 3)
- DSTYK (dual serine/threonine and tyrosine protein kinase)
- AKR1A1 (aldo-keto reductase family 1 member A1)
- PTH (parathyroid hormone)
- USP16 (ubiquitin specific peptidase 16)
- ABCB1 (ATP binding cassette subfamily B member 1)
- DDI2 (DDI proteasomal shuttling factor 2)
- CAMKK2 (calcium/calmodulin dependent protein kinase kinase 2)
- SLC7A9 (solute carrier family 7 member 9)
- PAXBP1 (PAX3 and PAX7 binding protein 1)
- DDX39A (DExD-box helicase 39A)
